Transcription Factors Encoding Genes Enriched In Newly Formed Oligodendrocytes PMID25186741
Homo sapiens, Enrichr library HDSigDB Human 2021

Study: PMID:25186741
Set type: gene signatures collected for Huntington's disease research
Resource: https://www.hdinhd.org/

Genes (11):
BARX2, MYCL, MYCLP1, MYRF, NKX2-2, NKX6-2, OLIG1, OLIG2, SOX10, SOX3, SOX8
